BRD-K75828577
Homo sapiens, Harmonizome dataset LINCS L1000 CMAP Chemical Perturbation Consensus Signatures

Set type: small molecule perturbation
Association: gene-small molecule associations by differential expression of gene following small molecule perturbation
Measurement: gene expression by L1000 assay

Increased expression (3):
SIRT3, EIF1AY, IDE

Decreased expression (5):
- NFATC3 (nuclear factor of activated T cells 3)
- SMC1A (structural maintenance of chromosomes 1A)
- XIC (X chromosome inactivation center)
- ABCC5 (ATP binding cassette subfamily C member 5)
- RPL22 (ribosomal protein L22)
